Organism: Homo sapiens
Source: Harmonizome dataset CMAP Signatures of Differentially Expressed Genes for Small Molecules
Set type: small molecule perturbation
Association: gene-small molecule associations by differential expression of gene following small molecule perturbation
Measurement: gene expression by microarray

Increased expression (98):
- AAMDC (adipogenesis associated Mth938 domain containing)
- ACSBG1 (acyl-CoA synthetase bubblegum family member 1)
- ADD3 (adducin 3)
- AHNAK2 (AHNAK nucleoprotein 2)
- ALAS1 (5'-aminolevulinate synthase 1)
- ALDOC (aldolase, fructose-bisphosphate C)
- ATF3 (activating transcription factor 3)
- BCL6 (BCL6 transcription repressor)
- BNIP3L (BCL2 interacting protein 3 like)
- CALCOCO1 (calcium binding and coiled-coil domain 1)
- CBFA2T2 (CBFA2/RUNX1 partner transcriptional co-repressor 2)
- CCDC28A (coiled-coil domain containing 28A)
- CDKN2D (cyclin dependent kinase inhibitor 2D)
- CHKA (choline kinase alpha)
- CHST12 (carbohydrate sulfotransferase 12)
- CORO1A (coronin 1A)
- CPM (carboxypeptidase M)
- CRISPLD2 (cysteine rich secretory protein LCCL domain containing 2)
- CSRP2 (cysteine and glycine rich protein 2)
- CXADR (CXADR cell adhesion molecule)
- CYLD (CYLD lysine 63 deubiquitinase)
- DEGS1 (delta 4-desaturase, sphingolipid 1)
- DHRS2 (dehydrogenase/reductase 2)
- DNAJB4 (DnaJ heat shock protein family (Hsp40) member B4)
- DNAJC12 (DnaJ heat shock protein family (Hsp40) member C12)
- DNAJC6 (DnaJ heat shock protein family (Hsp40) member C6)
- DPYSL4 (dihydropyrimidinase like 4)
- EAF2 (ELL associated factor 2)
- EFNA3 (ephrin A3)
- EHD1 (EH domain containing 1)
- ELOVL4 (ELOVL fatty acid elongase 4)
- FSCN1 (fascin actin-bundling protein 1)
- FYN (FYN proto-oncogene, Src family tyrosine kinase)
- GCHFR (GTP cyclohydrolase I feedback regulator)
- GEM (GTP binding protein overexpressed in skeletal muscle)
- GLRX (glutaredoxin)
- GLS (glutaminase)
- GTF2B (general transcription factor IIB)
- HEY1 (hes related family bHLH transcription factor with YRPW motif 1)
- HSPA2 (heat shock protein family A (Hsp70) member 2)
- INSIG1 (insulin induced gene 1)
- ISG15 (ISG15 ubiquitin like modifier)
- KIAA0513 (KIAA0513)
- KLHL26 (kelch like family member 26)
- LIMA1 (LIM domain and actin binding 1)
- LMCD1 (LIM and cysteine rich domains 1)
- MAP1B (microtubule associated protein 1B)
- MAPRE2 (microtubule associated protein RP/EB family member 2)
- MLF1 (myeloid leukemia factor 1)
- MMD (monocyte to macrophage differentiation associated)
- MT1F (metallothionein 1F)
- MXI1 (MAX interactor 1, dimerization protein)
- NEDD9 (neural precursor cell expressed, developmentally down-regulated 9)
- NEK1 (NIMA related kinase 1)
- NEU1 (neuraminidase 1)
- NME7 (NME/NM23 family member 7)
- NPC1 (NPC intracellular cholesterol transporter 1)
- NPL (N-acetylneuraminate pyruvate lyase)
- OASL (2'-5'-oligoadenylate synthetase like)
- OPTN (optineurin)
- PARP16 (poly(ADP-ribose) polymerase family member 16)
- PCDH9 (protocadherin 9)
- PCYOX1L (prenylcysteine oxidase 1 like)
- PPARD (peroxisome proliferator activated receptor delta)
- PRPH (peripherin)
- RAB40B (RAB40B, member RAS oncogene family)
- RAB8B (RAB8B, member RAS oncogene family)
- RGL1 (ral guanine nucleotide dissociation stimulator like 1)
- RGS2 (regulator of G protein signaling 2)
- RIPK4 (receptor interacting serine/threonine kinase 4)
- RPS6KA5 (ribosomal protein S6 kinase A5)
- RTN2 (reticulon 2)
- SAT1 (spermidine/spermine N1-acetyltransferase 1)
- SERPINB9 (serpin family B member 9)
- SGK1 (serum/glucocorticoid regulated kinase 1)
- SH3BGR (SH3 domain binding glutamate rich protein)
- SH3GL3 (SH3 domain containing GRB2 like 3, endophilin A3)
- SIRT4 (sirtuin 4)
- SLC17A5 (solute carrier family 17 member 5)
- SNN (stannin)
- SSBP2 (single stranded DNA binding protein 2)
- ST3GAL5 (ST3 beta-galactoside alpha-2,3-sialyltransferase 5)
- STARD5 (StAR related lipid transfer domain containing 5)
- STK17A (serine/threonine kinase 17a)
- SYT11 (synaptotagmin 11)
- TAOK3 (TAO kinase 3)
- TNFAIP8 (TNF alpha induced protein 8)
- TRIM52 (tripartite motif containing 52)
- TSPAN5 (tetraspanin 5)
- TUBA4A (tubulin alpha 4a)
- TUFT1 (tuftelin 1)
- TXNIP (thioredoxin interacting protein)
- ULBP2 (UL16 binding protein 2)
- WDCP (WD repeat and coiled coil containing)
- WDR19 (WD repeat domain 19)
- WDR47 (WD repeat domain 47)
- WIPI1 (WD repeat domain, phosphoinositide interacting 1)
- ZDHHC11 (zDHHC palmitoyltransferase 11)

Decreased expression (100):
- ATF1 (activating transcription factor 1)
- IRS1 (insulin receptor substrate 1)
- CCND1 (cyclin D1)
- CBR3 (carbonyl reductase 3)
- NRIP1 (nuclear receptor interacting protein 1)
- SMAD7 (SMAD family member 7)
- GATA3 (GATA binding protein 3)
- ZBED5 (zinc finger BED-type containing 5)
- SMARCB1 (SWI/SNF related BAF chromatin remodeling complex subunit B1)
- UNKL (unk like zinc finger)
- BANP (BTG3 associated nuclear protein)
- WDR74 (WD repeat domain 74)
- ZHX2 (zinc fingers and homeoboxes 2)
- LTBR (lymphotoxin beta receptor)
- NCOA6 (nuclear receptor coactivator 6)
- MSL1 (MSL complex subunit 1)
- NPY1R (neuropeptide Y receptor Y1)
- SREK1 (splicing regulatory glutamic acid and lysine rich protein 1)
- SRSF4 (serine and arginine rich splicing factor 4)
- XBP1 (X-box binding protein 1)
- CCNJ (cyclin J)
- TRPS1 (transcriptional repressor GATA binding 1)
- CTCF (CCCTC-binding factor)
- LRP8 (LDL receptor related protein 8)
- ZMIZ1 (zinc finger MIZ-type containing 1)
- TRIB3 (tribbles pseudokinase 3)
- DENND4B (DENN domain containing 4B)
- NUP62 (nucleoporin 62)
- YARS2 (tyrosyl-tRNA synthetase 2)
- FJX1 (four-jointed box kinase 1)
- SPIN1 (spindlin 1)
- MYD88 (MYD88 innate immune signal transduction adaptor)
- MYC (MYC proto-oncogene, bHLH transcription factor)
- GTF2I (general transcription factor IIi)
- TNS3 (tensin 3)
- RASGRP1 (RAS guanyl releasing protein 1)
- AMIGO2 (adhesion molecule with Ig like domain 2)
- BATF (basic leucine zipper ATF-like transcription factor)
- WDR43 (WD repeat domain 43)
- ST3GAL1 (ST3 beta-galactoside alpha-2,3-sialyltransferase 1)
- ZNF562 (zinc finger protein 562)
- BCAR3 (BCAR3 adaptor protein, NSP family member)
- PRR15L (proline rich 15 like)
- EGR3 (early growth response 3)
- STC2 (stanniocalcin 2)
- KIF15 (kinesin family member 15)
- ACKR3 (atypical chemokine receptor 3)
- AMOTL2 (angiomotin like 2)
- LMNB1 (lamin B1)
- POGK (pogo transposable element derived with KRAB domain)
- KEAP1 (kelch like ECH associated protein 1)
- MEPCE (methylphosphate capping enzyme)
- DKK1 (dickkopf Wnt signaling pathway inhibitor 1)
- ADNP (activity dependent neuroprotector homeobox)
- ZIC1 (Zic family zinc finger 1)
- CDKN1B (cyclin dependent kinase inhibitor 1B)
- RBM39 (RNA binding motif protein 39)
- LUC7L2 (LUC7 like 2, pre-mRNA splicing factor)
- CBFA2T3 (CBFA2/RUNX1 partner transcriptional co-repressor 3)
- AP5S1 (adaptor related protein complex 5 subunit sigma 1)
- RPRD2 (regulation of nuclear pre-mRNA domain containing 2)
- RBM23 (RNA binding motif protein 23)
- INHBB (inhibin subunit beta B)
- SLC35F2 (solute carrier family 35 member F2)
- FOXC1 (forkhead box C1)
- ZNF33B (zinc finger protein 33B)
- FOXA1 (forkhead box A1)
- SCAF8 (SR-related CTD associated factor 8)
- MEX3C (mex-3 RNA binding family member C)
- TMEM223 (transmembrane protein 223)
- TENT4A (terminal nucleotidyltransferase 4A)
- NUAK1 (NUAK family kinase 1)
- TRIM16 (tripartite motif containing 16)
- ERBIN (erbb2 interacting protein)
- IRX5 (iroquois homeobox 5)
- GMEB2 (glucocorticoid modulatory element binding protein 2)
- GTF2IRD1 (GTF2I repeat domain containing 1)
- KIAA0753 (KIAA0753)
- SETD1B (SET domain containing 1B, histone lysine methyltransferase)
- COIL (coilin)
- DEPDC1 (DEP domain containing 1)
- PPAN (peter pan homolog)
- GABPB1 (GA binding protein transcription factor subunit beta 1)
- CDC50B (cell division cycle 50 P4-ATPase accessory subunit B)
- SINHCAF (SIN3-HDAC complex associated factor)
- MCM9 (minichromosome maintenance 9 homologous recombination repair factor)
- TSKU (tsukushi, small leucine rich proteoglycan)
- EFNA1 (ephrin A1)
- ZNF692 (zinc finger protein 692)
- TLCD3A (TLC domain containing 3A)
- TRIM8 (tripartite motif containing 8)
- NACC2 (NACC family member 2)
- E2F8 (E2F transcription factor 8)
- CUL1 (cullin 1)
- ZFHX3 (zinc finger homeobox 3)
- PPRC1 (PPARG related coactivator 1)
- BRINP3 (BMP/retinoic acid inducible neural specific 3)
- ZZZ3 (zinc finger ZZ-type containing 3)
- TGIF1 (TGFB induced factor homeobox 1)
- ZC3H4 (zinc finger CCCH-type containing 4)

Gene set: trichostatin A-1072
